Set: IFNG-MDAMB231
Species: Homo sapiens
Database: Enrichr library LINCS L1000 Ligand Perturbations
Set type: genes differentially expressed after treatment with a ligand
Resource: https://clue.io/

Up-regulated or higher (131):
AIM2, APOL1, APOL2, APOL3, APOL6, ATF3, BCL6, BST2, BTN3A2, BTN3A3, C1QB, C1R, C1S, CASP7, CCL20, CCL4, CCL5, CCL8, CD74, CDC42, CEBPD, CFB, CITED2, CTSC, CTSS,
CXCL10, CXCL11, CXCL2, CXCL3, CXCL8, CXCL9, CYB5A, CYP4B1, DDX60, DRAM1, ERAP2, FAS, FN1, GBP1, GBP2, GCH1, GOLM1, HEBP1, HLA-C, HLA-DMA, HLA-DMB, HLA-DPA1, HLA-DPB1, HLA-DQB1, HLA-DRA,
HLA-DRB1, HLA-DRB6, HLA-E, HLA-F, ICAM1, IDO1, IFI16, IFI27, IFI30, IFI35, IFI44, IFI44L, IFI6, IFIH1, IFIT1, IFIT2, IFIT3, IFITM1, IFITM2, IGFBP2, IGHM, IGKV4-1, IGL, IL15RA, IL32,
IRF1, IRF7, IRF9, ISG15, KLF6, LAMP3, LAP3, MUC1, MX1, NAMPT, NFATC3, NKX2-1, NMI, OAS1, OAS2, OAS3, OASL, PARP12, PLAAT4, PLSCR1, PMAIP1, PSMB10, PSMB8, PSMB9, RALA,
RIGI, RNF19B, RRAD, RSAD2, RTP4, SDC4, SERPING1, SFTPA2, SFTPB, SFTPC, SHFL, SLC34A2, SOD2, SOX4, SP100, SP110, STAT1, STAT3, TAP1, TNFAIP3, TNFAIP6, TNFSF10, TRIM22, UBE2L6, UBQLN2,
USP18, VCAM1, WARS1, WSB1, XAF1, ZFP36

Down-regulated or lower (178):
ADAMDEC1, ADAMTS1, ADGRA3, ADIPOQ, ADORA2B, AGR2, AHNAK2, AKR1C3, ALB, AMIGO2, ANP32E, AOX1, AP1S2, APOH, ASAP2, ATP2A3, ATP2B1, AZGP1, BICC1, BMP4, BMP7, CA2, CAP2, CARD10, CCL19,
CCR2, CD36, CELSR2, CENPU, CETN3, CLGN, COL15A1, COL6A1, COL6A2, CREG1, CX3CR1, CXCL12, CXCL14, CXCR4, CYP1B1, DAB2, DARS1, DEPTOR, DKK1, DLD, DSP, DST, EEF1A2, EEIG1, ELF5,
EPCAM, EPHA3, FABP4, FAM117A, FCN1, FEZ1, FEZ2, FHL1, FLRT2, FRZB, GABRP, GATM, GEM, GLIPR1, GNAS, GNG11, GPRC5B, GREM1, GSTM3, HDAC9, HES1, HNRNPD, HSPB7, ID1, IL13RA2,
IL7R, ITGA6, ITGA8, ITPRID2, KRT15, KRT18, KRT19, KRT5, KRT6B, LGALS2, LGR5, LPIN1, LTF, MAP1B, MAP7, MB, MEIS2, MFAP3L, MGLL, MMP7, MOCS2, MS4A1, MTCL1, MTREX, MXRA7,
MYBL1, NANOG, NPAS2, NPIPB3, NPTX2, NPY1R, NR2F2, NRIP1, OBSL1, OLFM4, OSBPL10, P2RX5, PCOLCE2, PDGFD, PDZRN3, PEG10, PHACTR2, PHYH, PIK3R1, PITX1, PLCB4, PLIN1, PODXL, PPBP, PPM1H,
PPP1R1A, PPP1R3C, PPP2R5C, PRKAR2B, PRKCA, PRKD3, PRNP, PROM1, PRSS3, PTCH1, PTX3, QPCT, RBP4, REG1A, RHOBTB1, S100A7, S100A8, S100A9, SCUBE2, SDC1, SELENOP, SERPINB5, SERPINE2, SFRP1, SGSM2,
SH3BP5, SLC26A2, SLC4A7, SLC7A1, SLC7A5, SORBS1, SORL1, SOX11, SYNM, TFAP2C, TFF1, TFPI, TGFBR2, TGFBR3, TMEM158, TNC, TPD52, TRMT2B, TRPS1, TSPAN13, TSPAN4, TST, TUBA4A, UCHL3, VTCN1,
WWP1, ZHX2, ZWILCH
